# Mouse hippocampus 4 months vs 9 months GSE48911 aging:387

Organism: Mus musculus
Source: Enrichr library Aging Perturbations from GEO
Set type: genes differentially expressed between older and younger samples
Resource: http://www.ncbi.nlm.nih.gov/geo/

Up-regulated or higher (170):
Hba-a2, Rps15a, Rps12, Rpl12, Rps16-ps2, Hspa8, Rpl7a, Rps9, Rpl37a, Uba52, Chchd10, Stmn3, Rps26, Ndufc1, BC094435, Eef1a1, Rpl26, Ndufa13, Atp5f1e, Rpl11, Gm10335, LOC100044627, Rpl3, Ndufa3, Mobp,
Bcas1, Gapdh, Gm6788, Rpl9, Fth1, Rpl13, Rpl24, Hint1, Rpl22l1, Dynlrb1, Rpl35a, Rps25, Rpl41, Actg1, Tuba1b, Rps10, Rpl23, Sptan1, Rpl35, Gas5, Mt3, Rps7, Rplp1, Apoe, Atp5mf,
Rpl27, Rps3a1, Hsbp1, Ppia, Rpl4, Atp5me, Rpl14, Aldoa, Rps24, Gpi1, Cox7a2, Cst3, Gm10221, Rpl15, Cnbp, Higd2a, Atp5pd, Gm10269, Ppp2r1a, Rps13, Erdr1x, Rpl38, Rpl31-ps17, Dbi, Rpl10a,
Gm16374, Tuba1a, Htra1, Scg3, Rpl36, Cox8a, Rpl18a, Rpl17-ps10, Rpl27a, Atp5mj, Coxfa4, Gm5526, Timm8b, Gng3, Uqcrb, Srsf5, Apod, Rps21, Nbea, Sec61g, Rpl34, Gm10268, Cfl1, Ndufb9, Rpl8,
Ttr, Rpl14-ps1, Cox6b1, Ubb-ps, Rplp2, Rpl36a, Gm6402, LOC630855, Psmb3, Drap1, Rpl32, Rpl31-ps12, Uqcr11, Nme2, Cox5b, Tpt1, Plekhb1, Rps27rt, Chchd2, Cox7c, Ndufb4c, Rpl37rt, Atp5pf, Rps18-ps6, Ca2,
Rps11, Rps23, Tmsb4x, Clu, Mt1, Rps28, Rps29, Myl6, Rps17, Gm5805, Rpsa, Ndufc2, Ndufb7, Bsg, Rabac1, Selenow, Rps15, Rps14, Ptgds, Snrpn, Rpl5, Hbb-b1, Atp5mk, Dynll1, Dpysl2,
Fau, Rpl23a, Uqcrh, Ndufs5, Atp5f1c, Rps5, Mmd, Mbp, Rpl13a, Ndufa5, Malat1, Rpl28, LOC100048552, Calm2, Rpl21, Enpp2, Cox4i1, Saraf, Nnat, Oaz1-ps

Down-regulated or lower (430):
2310022B05Rik, 2610002J23Rik, 2900054C01Rik, Abr, Aco2, Actb, Actn4, Actr3, Actr3b, Adcy1, Adgrb2, Adgrl1, Amph, Ank, Ap2a1, Ap2b1, Apba2, Apbb1, Hap1, Arf1, Arf3, Arhgap33, Arhgef9, Arl2bp, Arl8a,
Arpc2, Arpp21, Arxes2, Atp1a1, Atp1a2, Atp1a3, Atp1b2, Atp5f1b, Atp5pb, Atp6v0c, Atp6v0e2, Atp6v1a, Atp6v1c1, Atp6v1d, Atxn7l3, Atxn7l3b, AW046287, AY036118, B4galt6, Basp1, Bex1, Bhlhe22, C030034E14Rik, C1ql3, Cacnb3,
Cadm1, Cadm3, Cadm4, Calm1, Caln1, Calr, Caly, Camk2a, Camk2b, Camk2n1, Camk2n2, Camta2, Capza2, Carm1, Cbx6, Cd47, Cdk5r1, Celf1, Celf4, Celf5, Cep170b, Chd3, Chst1, Cic, Clcn3,
Clip3, Clta, Cmip, Cnih2, Coro2b, Cpe, Cplx2, Crym, Csde1, Ctnnd2, Ctxn1, Cyfip2, Cygb, Cyp46a1, Cyrib, D430019H16Rik, Dctn2, Dctn3, Ddit4, Dgkg, Dlg4, Dlgap1, Dlgap3, Dlgap4, Dnaja1,
Dnajc5, Dner, Dstn, Dtx3, Dynll2, Dzank1, Eef1a2, Eef2, Efr3a, Egr1, Ehd3, Eid1, Eid2, Eif1b, Eif3i, Eif4a2, Eif4g2, Eif5a, Elmod1, Eml2, Eno2, Epn1, Faim2, Fam131a, Fam171b,
Fbxl16, Fgf13, Flywch1, Foxg1, Frrs1l, Fus, Gabarapl1, Gabbr1, Gabra1, Gabrb1, Gad1, Gap43, Gdi1, Git1, Gja1, Glrb, Glyr1, Gm13430, Gm14419, GM19550, GM19558, GM3601, Gm4076, Gm8225, Gnai2,
Gnao1, Golga7, Gpm6a, Gpr162, Gpr37l1, Gria2, Grik5, Grina, Gsk3a, H3f5, Hdac11, Hdac5, Hk1, Hnrnph2, Hnrnpk, Hpcal1, Hpcal4, Hsp90aa1, Ids, Igsf8, Ina, Iscu, Itfg1, Itm2b, Itpka,
Jph4, Jund, Kifap3, Kifc2, Klc1, Klf16, Klf9, Klhl2, L1cam, Lancl1, Laptm4a, Ldha, Ldhb, Lhx2, Lmo4, LOC100503721, Lrp11, Lrrc58, Ly6h, Macroh2a1, Maged1, Magee1, Mal2, Map1a, Map1lc3a,
Mapk10, Mapk3, Mapt, Mat2b, Matr3, Mcf2l, Mdh1, Med16, Mef2c, Megf8, Mettl9, Mien1, Mink1, Morf4l2, Pfn2, Msl1, Psap, Mtch1, Mtpn, Myl12b, Nalf1, Nap1l5, Napb, Ncdn, Ndfip1, Ndrg2,
Ndrg3, Ndrg4, Ndufs2, Necab2, Nefl, Nell2, Neurod6, Nfix, Nova2, Npdc1, Nptn, Nr2f1, Nrgn, Nrn1, Nrsn1, Nsf, Ntm, Ociad1, Olfm1, Oxct1, P4htm, Pabpn1, Pacsin1, Pagr1a, Pak3,
Palm, Pcbp1, Pcdh19, Pcdh8, Pcdh9, Pcdhga10, Pcsk1n, Pdxp, Penk, Pfkl, Pfkm, Pfn1, Pgrmc1, Phlda1, Phyhipl, Pink1, Pla2g7, Pld3, Plp1, Plpp3, Plppr2, Pls3, Pltp, Ccn3, Pnma8b,
Prickle2, Prkaca, Prkar1b, Prkcb, Prkcg, Prmt8, Prrt1, Psd, Psma4, Psmb4, Psmb7, Ptk2b, Ptma, Ptms, Ptn, Ptprn, Pura, Purb, R3hdm2, Rab10, Rab15, Rab3a, Rab5a, Rab5c, Rab6a,
Rab6b, Ranbp9, Rap1gap2, Rapgef2, Rasgef1a, Rasl10b, Rbfox3, Rcn2, Rgs7bp, Rheb, Rhob, Rimbp2, Rims1, Rnf208, Rnu7, Rph3a, Rraga, Rtn1, Rtn3, Rtn4, Scamp1, Scg2, Scn1b, Selenop, Septin5,
Septin7, Serinc1, Set, Sez6l2, Shank3, Shc3, Shisa4, Sipa1l1, Skp1, Slc17a7, Slc1a2, Slc24a3, Gda, Slc25a22, Slc25a23, Slc30a3, Smim13, Smim48, Sms, Snap25, Snca, Sncb, Snhg11, Snph, Snx2,
Sowaha, Sparc, Sparcl1, Spock2, Sptbn2, Sqstm1, Srcin1, Stau2, Stk25, Stmn4, Strn4, Stum, Stx1a, Stxbp1, Sumo3, Sv2a, Sv2b, Syn1, Syn2, Synj1, Synpr, Syt11, Syt7, Taf9-ps, Tafa2,
Tceal3, Tceal9, Tcf4, Tcl1b3, Thra, Thy1, Tmbim6, Tmcc2, Tmem130, Tmem132a, Tmem147, Tmem151a, Tmem179, Tmem50a, Tmem59l, Tomm20, Trank1, Trappc6b, Trim2, Trim32, Tspan13, Tspan3, Tspan7, Tspoap1, Tspyl4,
Ttc3, Ttc7b, Ttc9b, Ttyh3, Tubb2a, Tubb2b, Tubb4a, Tubb5, Ube2e1, Ube2e3, Unc80, Uqcrc1, Uqcrc2, Vamp2, Vcp, Vdac3, Vgf, Wbp2, Wfs1, Wipf3, Yaf2, Ywhab, Ywhae, Ywhag, Ywhaq,
Zbtb18, Zc3h7b, Zcchc18, Zfp365

Study: GSE48911
